Organism: Homo sapiens
Source: Harmonizome dataset Tahoe Therapeutics Tahoe 100M Perturbation Atlas
Set type: drug perturbation
Association: gene-drug perturbation associations by differential expression of gene following drug perturbation
Measurement: gene expression by RNA-seq

Increased expression (100):
EGFR, THSD4, ASPH, TXNRD1, PTPRM, GRAMD1B, GPRC5A, CYP24A1, EFNA5, LAMA4, LAMC2, OSMR, SLTM, ERO1A, PITPNC1, SHANK2, DOCK5, LMO7, ITGB1, PDE4D, TBC1D22A, CEACAM6, CXCL8, SEMA3C, LRBA,
LGALS12, MAML3, MCL1, TANC2, LPP, AGAP1, PHLDA1, ERRFI1, SRGAP1, FNDC3B, BCAR3, CES1, LANCL2, GBE1, SMAD3, PATJ, LDHA, CEMIP, SCEL, CAV1, RNF213, SAMD4A, SMYD3, TRIP12, PYGL,
ANXA2, RALGAPA2, DOCK1, ACSL3, NPAS2, STC1, GCLC, PLOD2, AKAP13, NR3C1, IMMP2L, ATP11A, DSPP, FOXP1, LRP1B, EPAS1, CTNNA1, RIN2, MYOF, MCTP1, PKM, SUMF1, BRIP1, MYO1E, LAMB3,
TBC1D5, TBC1D8, NRIP1, SLC38A2, RAB27B, AHNAK, VEGFC, PM20D1, ETS1, DYNC1H1, VMP1, ZMYND8, STAT1, PDLIM5, IGF1R, IGFBP5, SIPA1L1, TMEM45B, VPS13B, MACF1, ITGA2, EXT1, MAP4K4, HSP90AA1, AKAP12

Decreased expression (100):
- GAPDH (glyceraldehyde-3-phosphate dehydrogenase)
- HSP90B1 (heat shock protein 90 beta family member 1)
- MT2A (metallothionein 2A)
- TPT1 (tumor protein, translationally-controlled 1)
- TMEM165 (transmembrane protein 165)
- TMSB10 (thymosin beta 10)
- FTL (ferritin light chain)
- HSPA5 (heat shock protein family A (Hsp70) member 5)
- RPLP1 (ribosomal protein lateral stalk subunit P1)
- SEC61G (SEC61 translocon subunit gamma)
- CAMTA1 (calmodulin binding transcription activator 1)
- RPL35A (ribosomal protein L35a)
- RBPJ (recombination signal binding protein for immunoglobulin kappa J region)
- WDR45B (WD repeat domain 45B)
- SPAG9 (sperm associated antigen 9)
- RPS25 (ribosomal protein S25)
- RPS3 (ribosomal protein S3)
- P4HB (prolyl 4-hydroxylase subunit beta)
- RPLP0 (ribosomal protein lateral stalk subunit P0)
- RPS24 (ribosomal protein S24)
- SRP54 (signal recognition particle 54)
- RPL37A (ribosomal protein L37a)
- HYOU1 (hypoxia up-regulated 1)
- KCMF1 (potassium channel modulatory factor 1)
- RAP1B (RAP1B, member of RAS oncogene family)
- KMT2E (lysine methyltransferase 2E (inactive))
- ADAM17 (ADAM metallopeptidase domain 17)
- WASF2 (WASP family member 2)
- UBA6 (ubiquitin like modifier activating enzyme 6)
- RNMT (RNA guanine-7 methyltransferase)
- RABGEF1 (RAB guanine nucleotide exchange factor 1)
- RAB1A (RAB1A, member RAS oncogene family)
- PTMA (prothymosin alpha)
- P4HA1 (prolyl 4-hydroxylase subunit alpha 1)
- RPL34 (ribosomal protein L34)
- FHIP1A (FHF complex subunit HOOK interacting protein 1A)
- RPS6 (ribosomal protein S6)
- SEPTIN2 (septin 2)
- PDE8A (phosphodiesterase 8A)
- RPL31 (ribosomal protein L31)
- RPS23 (ribosomal protein S23)
- H1-0 (H1.0 linker histone)
- EIF1 (eukaryotic translation initiation factor 1)
- RPS6KA3 (ribosomal protein S6 kinase A3)
- RAB7A (RAB7A, member RAS oncogene family)
- BTG1 (BTG anti-proliferation factor 1)
- OGA (O-GlcNAcase)
- NR4A2 (nuclear receptor subfamily 4 group A member 2)
- RPLP2 (ribosomal protein lateral stalk subunit P2)
- RPS27A (ribosomal protein S27a)
- HILPDA (hypoxia inducible lipid droplet associated)
- NGLY1 (N-glycanase 1)
- SEC31A (SEC31 homolog A, COPII component)
- RPL8 (ribosomal protein L8)
- KDM3A (lysine demethylase 3A)
- RPL11 (ribosomal protein L11)
- ARID4B (AT-rich interaction domain 4B)
- ANKRD37 (ankyrin repeat domain 37)
- RPL23 (ribosomal protein L23)
- RPS19 (ribosomal protein S19)
- POFUT4 (protein O-fucosyltransferase 4)
- IER3 (immediate early response 3)
- RPL12 (ribosomal protein L12)
- RUNX1 (RUNX family transcription factor 1)
- ARRDC3 (arrestin domain containing 3)
- PABPC1 (poly(A) binding protein cytoplasmic 1)
- MT1X (metallothionein 1X)
- RPL37 (ribosomal protein L37)
- SREBF2 (sterol regulatory element binding transcription factor 2)
- RPL30 (ribosomal protein L30)
- NUP58 (nucleoporin 58)
- SETD5 (SET domain containing 5)
- CDKN2A (cyclin dependent kinase inhibitor 2A)
- CANX (calnexin)
- NPTN (neuroplastin)
- HELZ (helicase with zinc finger)
- RPS8 (ribosomal protein S8)
- RNF145 (ring finger protein 145)
- ARFGEF2 (ARF guanine nucleotide exchange factor 2)
- RPS13 (ribosomal protein S13)
- RPL7 (ribosomal protein L7)
- PPTC7 (protein phosphatase targeting COQ7)
- PNISR (PNN interacting serine and arginine rich protein)
- GLS2 (glutaminase 2)
- WSB1 (WD repeat and SOCS box containing 1)
- RPL36 (ribosomal protein L36)
- ABTB2 (ankyrin repeat and BTB domain containing 2)
- RPS29 (ribosomal protein S29)
- MATR3 (matrin 3)
- RPL19 (ribosomal protein L19)
- SUCO (SUN domain containing ossification factor)
- RPS14 (ribosomal protein S14)
- CCNI (cyclin I)
- GUK1 (guanylate kinase 1)
- RPS27 (ribosomal protein S27)
- RPS21 (ribosomal protein S21)
- JMJD1C (jumonji domain containing 1C)
- UVRAG (UV radiation resistance associated)
- SMG1 (SMG1 nonsense mediated mRNA decay associated PI3K related kinase)
- UBE2B (ubiquitin conjugating enzyme E2 B)

Gene set: Tirabrutinib_NCI-H1573
Tirabrutinib perturbation in NCI-H1573 cell line (Tahoe Therapeutics)
